# Proteotranscriptomic Potential E6Ap Targets GSE107245 1

Organism: Homo sapiens
Source: Enrichr library RNAseq Automatic GEO Signatures Human
Set type: genes differentially expressed between conditions of a GEO RNA-seq study

Up-regulated or higher (250):
ABCC2, ABL1, AC234582.1, ACAP2, ACLY, ACTG1, ACTN4, ADD3, AHNAK, ALDH5A1, ALDH7A1, ALPG, ALPP, ANKRD13A, ANO9, AP2A1, ARF4, ARHGEF26, ASCC1, ATP11A, ATP6V1C1, ATP6V1E1, BACE1, BAZ1A, BCL3,
BMAL1, BMERB1, BMP4, CACYBP, CAP1, CAPZA1, CCM2, CCN5, CCNDBP1, CCZ1, CCZ1B, CD44, CD55, CD70, CDC42, CDC42EP3, CDK4, CHCHD7, CITED2, CKB, COL18A1, CPNE3, CRAT, CSF1, CTHRC1,
CTNNB1, CUL4B, CYBA, CYRIB, DAB2IP, DAZAP2, DDX3X, DDX54, DENND3, DHCR24, DNAH12, DOCK11, EAPP, ECE1, EDEM1, EIF2B4, ELF3, ELFN2, EXT1, FADS2, FAM3C, FASN, FBLN1, FDPS, FKTN,
G3BP2, GIPC3, GPC4, GRAMD2B, H2AZ2, H6PD, HDAC5, HEATR5A, HECTD1, HEG1, HIBADH, HINT3, HMG20B, HPS3, HSPB1, HTRA2, IARS2, ID2, ID3, IFITM2, IFT80, INSIG1, IQCN, JCAD, JMJD6,
JTB, KIF1A, KLHL24, KLHL5, KPNA2, KRT7, LAMB1, LAMB2, LHFPL4, LPIN1, LRRFIP1, LSS, LYN, MALL, MAP3K3, MATN2, MBOAT2, MCAM, MECOM, MEMO1, MFN1, MFSD1, MFSD12, MICAL2, MICU1,
MIDEAS, MOSPD1, MT1L, MUC1, MVP, MXD4, MXRA7, MYO10, MYO1E, MYOF, NAMPT, NDUFS2, NFKBIA, NID1, NOTCH3, NUB1, OAT, OGDH, OSBP, P3H2, PALLD, PDE12, PDP1, PEG10, PEX26,
PHLDA3, PI4K2B, PI4KA, PI4KB, PIP5KL1, PLCB3, PPIP5K2, PPP1CB, PPP2R5A, PRKCD, PTPN1, PTPN11, PTPRE, PTPRJ, PXK, PYGL, QARS, RAC1, RAP2B, RASL11A, RDH10, REEP6, RHOBTB3, RHOQ, RNF19B,
RNF20, RPL23, RPL31, RPL35A, RPS21, RPS6KA5, RPS7, RTN4, SAMD11, SARAF, SAV1, SCARF2, SCCPDH, SCD, SDC3, SEMA3E, SEMA4B, SENP2, SERBP1, SHOC1, SKIL, SLC22A31, SLC25A1, SLC2A1, SLC30A3,
SLC33A1, SLC37A1, SLC43A2, SLC66A3, SLC6A3, SLC6A8, SLCO2A1, SLCO4A1, SMARCC1, SPG21, SPTAN1, SPTBN1, SREBF1, STAT5B, STING1, STXBP5, SV2A, TCEA1, TIMP2, TLCD2, TMEM250, TNFAIP2, TNFRSF1A, TNFRSF21, TNNT1,
TNPO3, TOMM20, TOP2B, TP53INP1, TRAM1, TRNP1, TSPAN13, TUBB3, TXNRD1, UBE2L3, UBE3A, ULK2, UQCRC2, USP12, USP18, USP22, VEGFC, VXN, WDR86, WWC3, XPR1, YWHAZ, ZMAT3, ZNF114, ZNF146

Down-regulated or lower (250):
PVR POLR3D CLIP1 FAM193B SCML2 LRRK1 ATP2A2 ODC1 ETV4 ADCY6 ZNF711 PLOD2 BMP1 CTSL ZNF121 PHLDA2 OAS3 CYP2S1 SLC22A5 PLK2 RRAD GAS6 ADGRV1 VDAC1 NR4A2
CMTR2 ARMCX2 ITGA5 CD74 GOLM1 PTP4A1 SLC43A3 TGM2 NPM1 ZNF618 DPAGT1 AFAP1 KCNQ3 LPGAT1 DHX15 ADRB2 IGFBP3 NDC80 E2F1 MARCHF4 CENATAC SH3PXD2B HLA-B CAVIN2 MTCL1
CNTNAP2 MACROH2A1 ANKRD52 DTNA ENPP5 TEAD1 E2F7 TFRC HEXIM1 LPAR1 HSPA9 AXL IL11 PTPN14 PTK7 IER3 FAM111A SLFN13 TNFRSF10D FRMD3 COL12A1 FAM222B ILDR2 LGALS3BP PPME1
BACE2 LGSN HLA-C SDR16C5 PTPRM CCDC80 SLAIN1 CDK6 EIF2S2 PDLIM2 NOP56 MOK PAPPA NQO1 SRPRA CLINT1 SERPINA1 PFKP TET3 FAM110C RHOBTB2 PROSER2 NBDY WSCD1 NDUFV2
TRIB2 LUC7L3 KHDC4 PHLDA1 BCAR3 SQSTM1 ANKRD11 FJX1 SOWAHC RRM2 TPD52L1 THOC1 NREP HPCAL1 PPIF PPP2R2A KIAA0040 ABCE1 THSD4 PARP2 TLCD5 TNC AFAP1L2 MPZL2 ZNF367
PPP2R2D NR4A3 TFPI2 PBK ADAMTS12 S1PR3 MAL2 NFE2L3 CGN LMNB1 HAS3 OTUD4 EHD1 KCTD12 NDRG1 GTPBP4 CLU ZNF839 PITX1 CAPN6 ZNF827 TRIB3 LAMB3 C1QTNF6 SACK1A
CDCA4 SLC20A1 PMAIP1 EEIG2 PAQR3 C8orf58 SCEL OGFRL1 BCL9L ENTPD4 SUSD2 MFF SAMD9 DDAH1 TINAGL1 ATP8B1 ZNFX1 SNTB1 CDC7 RBCK1 USP14 SMARCA5 ASXL1 RFK NGRN
CDCA2 CTPS1 SKA1 CTIF TNFRSF10B SLC25A37 KCNK15 MAPK6 CCN1 NEDD4L MT-ND3 ANXA5 NARS1 CD274 ZCCHC2 PSAT1 TRABD2A CACNA2D1 SDC1 HHLA1 COXFA4L3 BTN3A2 TMEM245 CTNNA1 BDKRB2
COL4A2 CDC25A SFXN1 ITPK1 SLC7A5 CD24 SH2D4A SEMA3C NSD2 STMN1 RAB12 SLC2A10 HJURP CCNA2 LAMA1 RHOV NANOS1 SQOR MBD2 RNMT NKD2 CH507-42P11.8 COL4A1 H2AX SERTAD4
TAP2 FAM111B TGFA TUBB6 CST6 CAVIN1 PNN RAP1GAP2 NFIB UNKL PCYOX1L SKP2 PEAR1 DTX4 ITGB1 EMP1 P4HB WWC1 F3 SRXN1 C1QL1 ETS1 EPCAM SOCS2 KRTAP2-3

Study: GSE107245
